Flumatinib (mesylate)_SNU-1
Homo sapiens, Harmonizome dataset Tahoe Therapeutics Tahoe 100M Perturbation Atlas

Flumatinib (mesylate) perturbation in SNU-1 cell line (Tahoe Therapeutics)

Set type: drug perturbation
Association: gene-drug perturbation associations by differential expression of gene following drug perturbation
Measurement: gene expression by RNA-seq

Increased expression (100):
ERO1A, ZNF292, ITGB1, SCD, EEF2, ECT2, HDAC9, KDM3A, NAMPT, KMT2E, NUP58, DSCAM, RBPJ, PGK1, SSBP2, CRIM1, ZEB1, FLNB, NCKAP1, NFAT5, BNIP3, RPL3, CDC73, PPP2R2A, MLLT10,
TFG, RNF145, GOLGA4, SRRM2, HNRNPA1, CITED2, CAMTA1, TBL1XR1, QKI, CNOT6L, PDGFC, BNIP3L, PPP1R15A, EZR, PUM2, NBAS, XPO1, PPP3CA, SET, HSP90B1, DYRK1A, PYGB, PICALM, WAC, PRELID2,
RPS2, UBA6, KDM6A, EEF1A1, PDS5B, EVI5, LPP, PTBP2, IBTK, GBE1, MKLN1, KMT2C, HELZ, MATR3, CENPF, SREK1, RAB6A, ZMYM2, ELP2, TMEM41B, RAD23B, CCNL1, FAM13A, ELOVL5, TOP2B,
CASC3, ATP2C1, BIRC6, AKAP9, VPS13A, TPR, COPA, ASXL1, ZNF608, PNISR, ADAM9, ANKRD36, DAPK3, FAT1, TMF1, MXI1, UBE2D3, BRWD1, RBM33, EGLN1, MYOF, BACH2, HMGB2, HNRNPR, FUBP1

Decreased expression (100):
GAPDH AHNAK HSPA5 VCL RPS6 TPT1 FOXP1 BMP10 PTMA B3GALT1 PKM CPED1 RPL35A IMMP2L NBEA STAT1 ENOX1 ZMYND8 RPLP0 RPLP1 PDE4D GLI3 RPS23 TNFRSF11B RBMS3
NFE2L2 RPS24 TMSB10 RPL34 HSPB1 ACTG1 RPL31 RPL12 BPTF TM4SF1 CYB5B POTEF RPS19 EGFR RPS13 IFI16 RPLP2 S100A10 RPL32 ALDH1A2 ALDH3A2 PARP14 RPL19 MYO5C RPS8
PDE7B HDLBP RPS27A LOC112694756 EIF2AK2 S100A9 DOCK3 IFI6 CUX1 OSMR NUCKS1 HSP90AA1 S100A6 ARL4C HMGB1 RPS11 RPS21 ZNF438 GCLM MLIP S100A4 PRDX2 RPL28 PRUNE2 RPL8
BICD1 SP100 TBCA RPL27A RPS14 RPL13A RPS16 CCNI RPS25 TTC28 RPL38 FTL RPS15 ZNFX1 EIF4G3 IFITM3 ZBTB20 RPL9 MTDH PTPRG TAS2R14 RPL36 RIGI DUSP6 SERPINB1
